Organism: Homo sapiens
Source: Enrichr library LINCS L1000 Chem Pert
Set type: genes differentially expressed after treatment with a drug or compound
Resource: https://clue.io/

Up-regulated or higher (29):
BHLHE41, IFI6, AQP1, MMP9, ASPN, F13A1, CLU, CYBB, FABP4, KCNJ16, PLOD2, HBB, CCL2, HSPB8, GALNT3, RGS5, SLC6A8, S100A9, RPS6KA1, FBLN1, PVALB, PDZK1, MXI1, MMP12, SEMA6A,
TNFSF10, BAMBI, S100A8, CDK5R1

Down-regulated or lower (44):
- IGFBP5 (insulin like growth factor binding protein 5)
- NELL2 (neural EGFL like 2)
- AREG (amphiregulin)
- CEBPB (CCAAT enhancer binding protein beta)
- FOXG1 (forkhead box G1)
- HMOX1 (heme oxygenase 1)
- AKR1C3 (aldo-keto reductase family 1 member C3)
- DSP (desmoplakin)
- TUBA4A (tubulin alpha 4a)
- SLC16A3 (solute carrier family 16 member 3)
- FGG (fibrinogen gamma chain)
- MAT2A (methionine adenosyltransferase 2A)
- HMGCS2 (3-hydroxy-3-methylglutaryl-CoA synthase 2)
- CCNA2 (cyclin A2)
- HERPUD1 (homocysteine inducible ER protein with ubiquitin like domain 1)
- FOSL1 (FOS like 1, AP-1 transcription factor subunit)
- CEMIP (cell migration inducing hyaluronidase 1)
- VGLL4 (vestigial like family member 4)
- SERTAD2 (SERTA domain containing 2)
- GABRP (gamma-aminobutyric acid type A receptor subunit pi)
- EPAS1 (endothelial PAS domain protein 1)
- PTPRN2 (protein tyrosine phosphatase receptor type N2)
- HEPH (hephaestin)
- TGFBR2 (transforming growth factor beta receptor 2)
- PEX11A (peroxisomal biogenesis factor 11 alpha)
- DNAJB1 (DnaJ heat shock protein family (Hsp40) member B1)
- STC2 (stanniocalcin 2)
- EFEMP1 (EGF-like fibulin extracellular matrix protein 1)
- NCK1 (NCK adaptor protein 1)
- SORBS2 (sorbin and SH3 domain containing 2)
- ABL1 (ABL proto-oncogene 1, non-receptor tyrosine kinase)
- PDE4B (phosphodiesterase 4B)
- CCNF (cyclin F)
- SYNJ2 (synaptojanin 2)
- CDCA4 (cell division cycle associated 4)
- LAMA4 (laminin subunit alpha 4)
- RAD51C (RAD51 paralog C)
- UBE2S (ubiquitin conjugating enzyme E2 S)
- DDIT4 (DNA damage inducible transcript 4)
- CYBA (cytochrome b-245 alpha chain)
- SLIT2 (slit guidance ligand 2)
- CHN1 (chimerin 1)
- HOXC10 (homeobox C10)
- ANPEP (alanyl aminopeptidase, membrane)

Set: LJP006 HS578T 3H-mitoxantrone-0.37
